Set: MGS833 Murine age24wk myocardium calorie restricted diet obese leptin def v WT GSE16790
Species: Mus musculus
Database: Enrichr library SysMyo Muscle Gene Sets
Study: GSE16790
Set type: genes differentially expressed in disease samples or models against controls
Resource: http://sys-myo.rhcloud.com/

Up-regulated or higher (170):
2610306M01Rik, Abca7, Acaa2, Acadl, Acadm, Acot1, Adck5, Adra1b, Airn, Amdhd2, Ankrd63, Anxa4, Apod, Arl6ip4, Asrgl1, Bcl2l11, Ca14, Calm3, Carns1, Cdc42ep4, Cdk5rap3, Cdo1, Cds1, Chkb, Chrna2,
Cidea, Cirbp, Clpx, Cnksr3, Crbn, Csdc2, Cyp2b10, Cyp2d22, Dctn6, Ddrgk1, Ddx24, Decr1, Dgat1, Dhrs11, Dnajc7, Dpyd, Dpysl4, Drap1, Dsg2, Ebpl, Eci1, Eef2k, Ehhadh, Elmod3, Entpd5,
Ephx2, Epm2aip1, Fbp2, Fbxo21, Fbxo31, Fgd1, Fibp, Fig4, Fkbp10, Fmo2, Fuca1, Gata6, Gm10638, Gm10643, Gm14964, Gm20632, Gnptg, Gpd1, Gpr22, Gsta4, Gstm1, H1f2, Haghl, Hmgcs2, Hprt1,
Impa2, Inmt, Ino80c, Inpp5k, Ipo13, Itgb1bp2, Kcnh2, Kcnk1, Kcnk3, Klf2, Lgals4, Lias, Lipe, Lpcat3, Maob, Map1lc3a, MARC2, Mdp1, Mlycd, Mpi, Mr1, Mtor, Nadk2, Ndrg4, Neat1,
Nqo1, Nudt22, Nudt7, Oplah, P3h4, Pabir2, Pcp4l1, Pdcl3, Perp, Pex11a, Pex19, Pirt, Pitpnb, Plekhf1, Plin4, Pmm1, Pnpla2, Prmt1, Psat1, Psmd4, Ptcd1, Ptgr3, Pth1r, Ptp4a3, R3hcc1,
Scaf8, Scn5a, Sdk2, Sec31a, Serhl, Sgca, Sh3glb2, Slc25a20, Slc25a28, Slc25a34, Slc27a1, Slc4a2, Snhg8, Snrpn, Snta1, Sugp1, Supt5, Tfdp2, Tfpt, Thbs2, Tmem203, Tmem245, Tmem38b, Tmem41a, Trabd2b,
Trim54, Trir, Trmt5, Trpt1, Tsc22d3, Tsnax, Ttc1, Ttc12, Tubgcp2, Uchl1, Ucp3, Ufsp2, Uqcc5, Usp54, Vwa8, Ykt6, Zbtb11os1, Zdhhc4, Zfp787, Zfp938
